Organism: Homo sapiens
Source: Enrichr library LINCS L1000 Chem Pert
Set type: genes differentially expressed after treatment with a drug or compound
Resource: https://clue.io/

Up-regulated or higher (50):
RGS16 SPRED2 NEFL RGS1 PLA2G4A LDLR WASF1 CYP51A1 SQLE FDPS COL1A1 ANKRD36B UBQLN2 NR2F1 TNFRSF11B AKR1C2 CBLB INHBA ARID5B BHLHE41 RNF43 TBC1D9B EGR1 IFRD2 MBOAT7
TIMP3 CHAC1 ANXA1 POSTN NSDHL OSR2 PERP PXMP2 TRIM2 COL6A3 COL3A1 SC5D TRH CEMIP AKR1C1 KRT13 FDFT1 AREG IDI1 TRIM29 ACTA2 THBS1 CSTA MSMO1 HMGCS1

Down-regulated or lower (40):
- TUBA4A (tubulin alpha 4a)
- RRBP1 (ribosome binding protein 1)
- ZNF22 (zinc finger protein 22)
- BZW2 (basic leucine zipper and W2 domains 2)
- FOSL1 (FOS like 1, AP-1 transcription factor subunit)
- LCP1 (lymphocyte cytosolic protein 1)
- SLC27A3 (solute carrier family 27 member 3)
- ALDH3A2 (aldehyde dehydrogenase 3 family member A2)
- SDC2 (syndecan 2)
- DAB2 (DAB adaptor protein 2)
- TCF4 (transcription factor 4)
- CTSS (cathepsin S)
- RBM47 (RNA binding motif protein 47)
- ANK2 (ankyrin 2)
- PLOD2 (procollagen-lysine,2-oxoglutarate 5-dioxygenase 2)
- CALM1 (calmodulin 1)
- MTCL1 (microtubule crosslinking factor 1)
- GPX3 (glutathione peroxidase 3)
- TXNIP (thioredoxin interacting protein)
- IGFBP5 (insulin like growth factor binding protein 5)
- DLK1 (delta like non-canonical Notch ligand 1)
- CXCL10 (C-X-C motif chemokine ligand 10)
- JCHAIN (joining chain of multimeric IgA and IgM)
- PNP (purine nucleoside phosphorylase)
- SLC35F2 (solute carrier family 35 member F2)
- IDO1 (indoleamine 2,3-dioxygenase 1)
- AK4 (adenylate kinase 4)
- FGG (fibrinogen gamma chain)
- CASP3 (caspase 3)
- UGCG (UDP-glucose ceramide glucosyltransferase)
- CXCL9 (C-X-C motif chemokine ligand 9)
- DNAJB6 (DnaJ heat shock protein family (Hsp40) member B6)
- MCTP1 (multiple C2 and transmembrane domain containing 1)
- CA12 (carbonic anhydrase 12)
- UAP1 (UDP-N-acetylglucosamine pyrophosphorylase 1)
- NRN1 (neuritin 1)
- MICAL2 (microtubule associated monooxygenase, calponin and LIM domain containing 2)
- CFH (complement factor H)
- UCHL1 (ubiquitin C-terminal hydrolase L1)
- FOXG1 (forkhead box G1)

Gene set: LJP007 HA1E 24H-WZ-7043-10
